Gene list: icSARS-Cov_Day2_None_GSE50000
Species: Homo sapiens
Database: Harmonizome dataset GEO Signatures of Differentially Expressed Genes for Viral Infections
Study: GSE50000
Link: http://www.ncbi.nlm.nih.gov/geo/query/acc.cgi?acc=GSE50000
Set type: virus perturbation
Association: gene-virus associations by differential expression of gene following viral infection
Measurement: gene expression by microarray

Increased expression (300):
TTC39B, RIPOR3, TMC3, IKBKG, SCG2, ASCC3, OR7G2, GJD2, R3HDM1, GCA, ADGRV1, CCDC127, MATN1, KCTD5, PHIP, IGFN1, TRNT1, LUC7L, WDR19, PDC, TSHR, NCOA7, WDHD1, TGS1, ARCN1,
THAP3, PPEF1, UBL5, TTC1, IL40, CLTRN, IMMP1L, YBX1, SWI5, HEMGN, FKBP7, THEM5, FBXO39, PLEKHH2, PSMA3, MIPOL1, C14orf39, VPS37A, WASHC4, FCSK, APEX2, TIMM23, VPS29, TOR1AIP1, PCDH10,
FABP6, SLC6A19, DRD4, CSTF3, DDX46, DLX3, TRIM44, SERPINA7, ZNF583, FGF16, GRAMD2B, C6orf163, LHCGR, CATSPER4, ZKSCAN3, BRAF, CCP110, ARHGEF9, DNM3, VPS28, RUFY3, SEC22A, RSRC1, GNA13, MIER1,
BRWD3, CRABP2, CHCT1, PRRG2, FSCN2, HSP90B1, PROM2, KCNH3, THOC2, PARP8, CCDC18, APOF, SCNN1B, EMB, LOC100129520, FCF1, NDUFV2, BMERB1, FERRY3, PLA2G2E, MATN3, STXBP5L, SLC43A2, RPGRIP1L, TEKTL1,
DTD1, SIDT1, CCDC12, ZNF207, SLC12A1, MYL10, TNFSF15, LRPAP1, MRGPRX2, DGUOK, NOBOX, CRB1, FAR2, TYR, HPSE, WASHC3, CDH18, PNN, TCF12, VEZT, MGP, TPD52, CCAR1, HOXD3, ZIC3,
RXFP3, C8orf74, DDHD1, SOWAHA, SDR16C5, MKLN1, PFKP, TRPC7, LMLN, SOCS2, SCARA5, DTNA, PDIK1L, PCYT1B, IDNK, HDIP1, TIMM9, C1orf53, TXLNG, CAB39L, APPBP2, CXADR, MAML3, HAPLN1, CXXC4,
NEDD9, DNAJC5, ME3, LCOR, FGF9, SLC26A8, RNF2, GPR12, MDGA2, TMT1B, TIMM22, C11orf71, ODAD4, HOXC12, SEMA3E, ZNF711, CAMKMT, RAD17, PGLYRP3, WLS, NAA20, TRRAP, KCNMB2, GNPNAT1, ZNF750,
DSG2, G3BP2, CMC1, DNAJC3, OR8K1, ACAT1, NUP54, MTNR1A, PLB1, RASA2, LIPI, PHKA1, CPN2, STOM, PHF20L1, PELI1, EDA2R, SPATA16, VIPR2, KCNJ9, CAB39, SUB1, NAT2, HSPA13, NKTR,
ITGB4, TGFB3, ATP8A2, PSMC2, CLPS, EEIG2, UXS1, ATP13A5, RNMT, OCM, YTHDF1, PNPT1, SLCO1C1, POGZ, RSPO3, GARIN5A, RIPK2, CYP2R1, SENP5, AFTPH, MAB21L3, B3GAT3, MGST2, TERB1, CNOT4,
TPRKB, CZIB, SPATA24, CRYGN, MUC2, CAPN3, NVL, CCDC117, BLOC1S1, HJURP, CSPP1, RAI14, ZNF638, CDKL3, C19orf44, RGMB, ZDHHC15, ACTRT1, PPIA, EXOSC3, CDH4, FAP, EPHA10, DPYS, GARIN2,
RAF1, GSTP1, H2AC15, TNFRSF9, SENP2, LYVE1, SLC22A3, SPAG17, TAF2, FDX1, METAP1D, GEMIN8, PCDH11X, QKI, SCNN1G, POLR3E, XDH, CSMD2, INTS8, MSC, CHRNA5, PCSK5, DSG3, GRK3, JTB,
NLRP9, ILF2, BRI3, WDR86, BTC, DEMA1, RSF1, MIS12, CAPN8, CLK4, ATL3, TUT7, KDM5D, FDX2, KL, LRRC19, TAF7, POLR2E, ROBO3, TRH, DDX1, ZNF24, MRPL27, B3GALT4, PAK5

Decreased expression (300):
WDTC1, CD6, C1orf94, ASTN2, GATA1, OSGIN1, FAM131B, OTC, SNX27, OR6C70, DSC3, SUCLA2, CTDSP2, FGF21, ARL10, GABRG2, DEF6, ASB15, F2RL2, EBF4, OPALIN, OR52B6, INPP5E, PTK2, INPP5A,
RPS12, FAT3, HECTD3, KIAA1549, ALDOB, FLNA, CLCF1, ESS2, PAX6, PNMA2, POGK, RPGRIP1, CENPO, CNNM2, CATSPERQ, FEZF2, PRMT3, TENM1, BPIFB2, LOC285423, MKRN2, TYW1, IL4, SGSH, AQP9,
ZC3HAV1L, GP1BB, CPNE4, YPEL3, IDUA, RPS6KC1, MAPRE3, GMPR, MYPN, CELF5, GTSF1, C1orf115, ARHGAP27, GLCE, GSK3B, USP19, HNF1B, RRAGC, LHX9, GDF9, SFT2D2, PCIF1, MBOAT2, SAAL1, GNPDA1,
KIAA0930, POU3F4, FAM171A1, SMURF2, CSMD1, NUP98, RNF220, KCNV2, RIC8B, MAPK1, MRPS35, ALOX5, CLASP1, DERL2, CMTM2, RNF123, DSTYK, TECPR1, ATN1, KCNK3, ZFP42, CRMP1, CRHR2, RGS3, IMPA2,
SMAD9, ADAMTS7, GIGYF1, TPD52L3, TMUB2, PARVB, KCTD16, PNLIP, RTN4RL1, SLC25A42, PDE1C, SLC36A3, LIN7A, USP1, PRSS45P, TTLL5, SPRR3, CIC, R3HDM2, AARD, CBL, RAB11FIP3, TSHB, VDAC3, CAV1,
SMTNL2, LYPLA2, TWNK, TRIM32, SMO, CYTH3, INA, DACH2, HAO2, OR5AN1, KIF1C, FOXN2, CBX2, ZKSCAN5, ZIC1, APOA1, MYH2, PKD1L2, FAM149B1, ESRRB, SPIN1, RAPGEF5, APH1A, AP1S2, FIBCD1,
KLHDC10, KCNA4, PPP2R5A, TRIB3, AMPD3, NR1H3, NUP155, DENND1A, GRM8, TEAD2, CYP11B1, SNN, CLK2, EPB41L2, RIMKLB, SIM1, ADGRE1, KCNK10, SLC39A3, ZPBP2, FADS6, DSCAML1, GRM5, VANGL2, SIAH1,
NLRP12, HS1BP3, CRYGC, FANCL, KBTBD13, PCNX1, MBOAT7, DKK4, SLCO2A1, CALCRL, GABBR1, ABO, CLEC12A, TUBGCP6, SEPTIN2, BICDL1, NT5DC2, NKX2-5, ARNT, OR52A1, SEMA4B, PLA2G10, USP50, FURIN, ABCC2,
PCBP3, MSX1, LZTR1, PEA15, GPRIN1, TAF7L, AGBL2, PDGFC, MAPK9, SH3GL2, MLYCD, SLC30A8, CDS2, MKNK1, RASL10B, ABLIM2, FARP2, GPR160, NTAQ1, ANAPC2, ZFP41, PRAG1, SUPV3L1, SPG11, LONRF1,
MNX1, STK11, IFT46, PIK3R2, METTL5, GTPBP1, KANK4, RAB3B, USP22, FES, TPH2, S1PR4, CHN1, HAUS8, SLC11A2, SOS1, PRKDC, CCR8, CTNNA3, HRH4, GPR158, ADGRA1, FBXO40, STAC2, MRTFA,
LAMB2, COL19A1, CLSTN2, GPATCH3, ST3GAL2, GPR149, UBE3C, THSD7B, HRH2, CADM3, ADH4, RTP2, NR6A1, NKAIN1, ATXN1L, TATDN3, OR51E2, ZNF184, KLK8, PKP4, NHERF4, DMXL2, ATG4C, ADGRB2, TESMIN,
MAST3, CSPG4, METTL17, GPX3, FKBP6, ZFP28, CASTOR1, RBBP5, RMND5B, POU4F2, ARRB1, RGS12, CRELD1, MAP3K21, SETD2, SLC6A6, TRAK2, CHST11, C19orf47, GNRHR, ADRA1B, CCDC175, TRPV5, SLC39A6, KAT8
